# Terfenadine_NCI-H1792

Organism: Homo sapiens
Source: Harmonizome dataset Tahoe Therapeutics Tahoe 100M Perturbation Atlas
Set type: drug perturbation
Association: gene-drug perturbation associations by differential expression of gene following drug perturbation
Measurement: gene expression by RNA-seq

Terfenadine perturbation in NCI-H1792 cell line (Tahoe Therapeutics)

Increased expression (100):
- ITPR1 (inositol 1,4,5-trisphosphate receptor type 1)
- CAMK1D (calcium/calmodulin dependent protein kinase ID)
- IGFBP3 (insulin like growth factor binding protein 3)
- VIM (vimentin)
- NDRG1 (N-myc downstream regulated 1)
- MEF2A (myocyte enhancer factor 2A)
- AKAP12 (A-kinase anchoring protein 12)
- CXCL8 (C-X-C motif chemokine ligand 8)
- HSP90B1 (heat shock protein 90 beta family member 1)
- PLOD2 (procollagen-lysine,2-oxoglutarate 5-dioxygenase 2)
- MAGI2 (membrane associated guanylate kinase, WW and PDZ domain containing 2)
- P4HB (prolyl 4-hydroxylase subunit beta)
- LOX (lysyl oxidase)
- FN1 (fibronectin 1)
- STC1 (stanniocalcin 1)
- ABTB2 (ankyrin repeat and BTB domain containing 2)
- RABGEF1 (RAB guanine nucleotide exchange factor 1)
- CA12 (carbonic anhydrase 12)
- GRB10 (growth factor receptor bound protein 10)
- SCD (stearoyl-CoA desaturase)
- ERO1A (endoplasmic reticulum oxidoreductase 1 alpha)
- PCBP2 (poly(rC) binding protein 2)
- MTSS1 (MTSS I-BAR domain containing 1)
- FAM13A (family with sequence similarity 13 member A)
- RBPJ (recombination signal binding protein for immunoglobulin kappa J region)
- MAML3 (mastermind like transcriptional coactivator 3)
- HILPDA (hypoxia inducible lipid droplet associated)
- HMGA1 (high mobility group AT-hook 1)
- B2M (beta-2-microglobulin)
- CDH13 (cadherin 13)
- NFAT5 (nuclear factor of activated T cells 5)
- FTL (ferritin light chain)
- PIAS2 (protein inhibitor of activated STAT 2)
- GBE1 (1,4-alpha-glucan branching enzyme 1)
- FTH1 (ferritin heavy chain 1)
- BNIP3L (BCL2 interacting protein 3 like)
- PDIA3 (protein disulfide isomerase family A member 3)
- KTN1 (kinectin 1)
- SERPINE1 (serpin family E member 1)
- IGF2BP2 (insulin like growth factor 2 mRNA binding protein 2)
- PABPC1 (poly(A) binding protein cytoplasmic 1)
- NAV2 (neuron navigator 2)
- PDGFA (platelet derived growth factor subunit A)
- RCOR1 (REST corepressor 1)
- ANGPTL4 (angiopoietin like 4)
- P4HA1 (prolyl 4-hydroxylase subunit alpha 1)
- BNIP3 (BCL2 interacting protein 3)
- APBB2 (amyloid beta precursor protein binding family B member 2)
- MACF1 (microtubule actin crosslinking factor 1)
- PYGL (glycogen phosphorylase L)
- EEF2 (eukaryotic translation elongation factor 2)
- NFATC2 (nuclear factor of activated T cells 2)
- RAB7A (RAB7A, member RAS oncogene family)
- PTMA (prothymosin alpha)
- PITPNC1 (phosphatidylinositol transfer protein cytoplasmic 1)
- SEPTIN9 (septin 9)
- ESYT2 (extended synaptotagmin 2)
- FBXO11 (F-box protein 11)
- HDAC9 (histone deacetylase 9)
- EIF2AK2 (eukaryotic translation initiation factor 2 alpha kinase 2)
- ASCC3 (activating signal cointegrator 1 complex subunit 3)
- RAI14 (retinoic acid induced 14)
- SDK1 (sidekick cell adhesion molecule 1)
- FHIP1A (FHF complex subunit HOOK interacting protein 1A)
- HMGA2 (high mobility group AT-hook 2)
- INSIG1 (insulin induced gene 1)
- PLIN2 (perilipin 2)
- GFPT1 (glutamine--fructose-6-phosphate transaminase 1)
- HIP1 (huntingtin interacting protein 1)
- SRP54 (signal recognition particle 54)
- BIRC3 (baculoviral IAP repeat containing 3)
- SYT1 (synaptotagmin 1)
- KCNMA1 (potassium calcium-activated channel subfamily M alpha 1)
- RPS12 (ribosomal protein S12)
- MT2A (metallothionein 2A)
- PARP8 (poly(ADP-ribose) polymerase family member 8)
- PFN1 (profilin 1)
- RIOK3 (RIO kinase 3)
- ADM (adrenomedullin)
- IFI44L (interferon induced protein 44 like)
- PKM (pyruvate kinase M1/2)
- PRR16 (proline rich 16)
- ARIH1 (ariadne RBR E3 ubiquitin protein ligase 1)
- BHLHE40 (basic helix-loop-helix family member e40)
- RAB8B (RAB8B, member RAS oncogene family)
- PTK2 (protein tyrosine kinase 2)
- ANKRD28 (ankyrin repeat domain 28)
- PFKFB4 (6-phosphofructo-2-kinase/fructose-2,6-biphosphatase 4)
- TGFB1 (transforming growth factor beta 1)
- IRAK2 (interleukin 1 receptor associated kinase 2)
- RPS27 (ribosomal protein S27)
- AMPD3 (adenosine monophosphate deaminase 3)
- INTS6 (integrator complex subunit 6)
- SNX9 (sorting nexin 9)
- MARCKS (myristoylated alanine rich protein kinase C substrate)
- ANTXR2 (ANTXR cell adhesion molecule 2)
- CNIH3 (cornichon family AMPA receptor auxiliary protein 3)
- RPS6KA3 (ribosomal protein S6 kinase A3)
- ITGA2 (integrin subunit alpha 2)
- WWC2 (WW and C2 domain containing 2)

Decreased expression (100):
- NAMPT (nicotinamide phosphoribosyltransferase)
- FNDC3B (fibronectin type III domain containing 3B)
- HIF1A (hypoxia inducible factor 1 subunit alpha)
- OSMR (oncostatin M receptor)
- CD55 (CD55 molecule (Cromer blood group))
- RBM39 (RNA binding motif protein 39)
- NCOA7 (nuclear receptor coactivator 7)
- CSGALNACT1 (chondroitin sulfate N-acetylgalactosaminyltransferase 1)
- CD44 (CD44 molecule (IN blood group))
- ETV6 (ETS variant transcription factor 6)
- FAM20C (FAM20C golgi associated secretory pathway kinase)
- PID1 (phosphotyrosine interaction domain containing 1)
- ZBTB20 (zinc finger and BTB domain containing 20)
- DSCAM (DS cell adhesion molecule)
- GAPDH (glyceraldehyde-3-phosphate dehydrogenase)
- TMSB10 (thymosin beta 10)
- PDE4D (phosphodiesterase 4D)
- KYNU (kynureninase)
- RAD51B (RAD51 paralog B)
- SMAD3 (SMAD family member 3)
- HSPA5 (heat shock protein family A (Hsp70) member 5)
- CTNND1 (catenin delta 1)
- AHNAK (AHNAK nucleoprotein)
- SBF2 (SET binding factor 2)
- TBC1D5 (TBC1 domain family member 5)
- COL12A1 (collagen type XII alpha 1 chain)
- OGA (O-GlcNAcase)
- SOD2 (superoxide dismutase 2)
- SAMD4A (sterile alpha motif domain containing 4A)
- ITGB1 (integrin subunit beta 1)
- GLCCI1 (glucocorticoid induced 1)
- ZMYND8 (zinc finger MYND-type containing 8)
- IMMP2L (inner mitochondrial membrane peptidase subunit 2)
- TFPI (tissue factor pathway inhibitor)
- RAB27B (RAB27B, member RAS oncogene family)
- CDK17 (cyclin dependent kinase 17)
- BRIP1 (BRCA1 interacting DNA helicase 1)
- SIPA1L1 (signal induced proliferation associated 1 like 1)
- NPC1 (NPC intracellular cholesterol transporter 1)
- VCL (vinculin)
- FRMD5 (FERM domain containing 5)
- RBMS3 (RNA binding motif single stranded interacting protein 3)
- MON2 (MON2 regulator of endosome-to-Golgi trafficking)
- ZC3H12C (zinc finger CCCH-type containing 12C)
- GPRC5A (G protein-coupled receptor class C group 5 member A)
- GCC2 (GRIP and coiled-coil domain containing 2)
- TM4SF1 (transmembrane 4 L six family member 1)
- GALNT2 (polypeptide N-acetylgalactosaminyltransferase 2)
- PTGS2 (prostaglandin-endoperoxide synthase 2)
- ADD3 (adducin 3)
- TRIO (trio Rho guanine nucleotide exchange factor)
- TNNC1 (troponin C1, slow skeletal and cardiac type)
- USP34 (ubiquitin specific peptidase 34)
- TRPC4AP (transient receptor potential cation channel subfamily C member 4 associated protein)
- DOCK4 (dedicator of cytokinesis 4)
- AP3B1 (adaptor related protein complex 3 subunit beta 1)
- ARPC2 (actin related protein 2/3 complex subunit 2)
- MBD5 (methyl-CpG binding domain protein 5)
- NF1 (neurofibromin 1)
- ACTN4 (actinin alpha 4)
- PRELID2 (PRELI domain containing 2)
- HDLBP (high density lipoprotein binding protein)
- ANKRD17 (ankyrin repeat domain 17)
- BABAM2 (BRISC and BRCA1 A complex member 2)
- GLIPR1 (GLI pathogenesis related 1)
- HERC4 (HECT and RLD domain containing E3 ubiquitin protein ligase 4)
- BMAL2 (basic helix-loop-helix ARNT like 2)
- AOPEP (aminopeptidase O (putative))
- RB1CC1 (RB1 inducible coiled-coil 1)
- KCTD16 (potassium channel tetramerization domain containing 16)
- CFDP1 (chromatin remodeling protein CFDP1)
- HNRNPH1 (heterogeneous nuclear ribonucleoprotein H1)
- VRK2 (VRK serine/threonine kinase 2)
- SPIDR (scaffold protein involved in DNA repair)
- KDM3A (lysine demethylase 3A)
- ERCC6L2 (ERCC excision repair 6 like 2)
- PCNX1 (pecanex 1)
- DCBLD2 (discoidin, CUB and LCCL domain containing 2)
- IGF2R (insulin like growth factor 2 receptor)
- PRKCSH (PRKCSH beta subunit of glucosidase II)
- TAF1D (TATA-box binding protein associated factor, RNA polymerase I subunit D)
- PSD3 (pleckstrin and Sec7 domain containing 3)
- STAT1 (signal transducer and activator of transcription 1)
- ANAPC5 (anaphase promoting complex subunit 5)
- CENPE (centromere protein E)
- DDX5 (DEAD-box helicase 5)
- KLF7 (KLF transcription factor 7)
- TM9SF3 (transmembrane 9 superfamily member 3)
- NIPBL (NIPBL cohesin loading factor)
- SPRED1 (sprouty related EVH1 domain containing 1)
- INPP4B (inositol polyphosphate-4-phosphatase type II B)
- ARID5B (AT-rich interaction domain 5B)
- EFNA5 (ephrin A5)
- PAPPA (pappalysin 1)
- METTL15 (methyltransferase 15, mitochondrial 12S rRNA N4-cytidine)
- PTPRR (protein tyrosine phosphatase receptor type R)
- CD109 (CD109 molecule)
- MAML2 (mastermind like transcriptional coactivator 2)
- GNAQ (G protein subunit alpha q)
- DYNC1H1 (dynein cytoplasmic 1 heavy chain 1)
